Gene list: CPC012 MCF7 24H-BRD-K07023879-10.0
Species: Homo sapiens
Database: Enrichr library LINCS L1000 Chem Pert
Set type: genes differentially expressed after treatment with a drug or compound
Resource: https://clue.io/

Up-regulated or higher (145):
- ITGAE (integrin subunit alpha E)
- ABCA6 (ATP binding cassette subfamily A member 6)
- FOXF1 (forkhead box F1)
- CEP72 (centrosomal protein 72)
- ZPBP (zona pellucida binding protein)
- DNAH9 (dynein axonemal heavy chain 9)
- C5 (complement C5)
- ATP2B1 (ATPase plasma membrane Ca2+ transporting 1)
- GREM2 (gremlin 2, DAN family BMP antagonist)
- COL4A3 (collagen type IV alpha 3 chain)
- OGFRL1 (opioid growth factor receptor like 1)
- PMM2 (phosphomannomutase 2)
- TRIM13 (tripartite motif containing 13)
- ZP2 (zona pellucida glycoprotein 2)
- GRID2 (glutamate ionotropic receptor delta type subunit 2)
- ITGB5 (integrin subunit beta 5)
- APOE (apolipoprotein E)
- ERAP1 (endoplasmic reticulum aminopeptidase 1)
- ERLIN1 (ER lipid raft associated 1)
- H4C1 (H4 clustered histone 1)
- CYLD (CYLD lysine 63 deubiquitinase)
- ABHD2 (abhydrolase domain containing 2, acylglycerol lipase)
- GUCY1B2 (guanylate cyclase 1 soluble subunit beta 2 (pseudogene))
- EI24 (EI24 autophagy associated transmembrane protein)
- AKR1C2 (aldo-keto reductase family 1 member C2)
- PDK3 (pyruvate dehydrogenase kinase 3)
- GNL3L (G protein nucleolar 3 like)
- RRP8 (ribosomal RNA processing 8)
- ZXDB (zinc finger X-linked duplicated B)
- THRA (thyroid hormone receptor alpha)
- FERRY3 (FERRY endosomal RAB5 effector complex subunit 3)
- MVB12B (multivesicular body subunit 12B)
- GH1 (growth hormone 1)
- CCL18 (C-C motif chemokine ligand 18)
- CDC14A (cell division cycle 14A)
- AMDHD2 (amidohydrolase domain containing 2)
- ACTG1 (actin gamma 1)
- ZWINT (ZW10 interacting kinetochore protein)
- STX1A (syntaxin 1A)
- ANP32A (acidic nuclear phosphoprotein 32 family member A)
- ARHGAP12 (Rho GTPase activating protein 12)
- B9D2 (B9 domain containing 2)
- PTK2B (protein tyrosine kinase 2 beta)
- DLGAP4 (DLG associated protein 4)
- INVS (inversin)
- CDHR1 (cadherin related family member 1)
- PRKAG2 (protein kinase AMP-activated non-catalytic subunit gamma 2)
- SNCA (synuclein alpha)
- AMACR (alpha-methylacyl-CoA racemase)
- ADCY2 (adenylate cyclase 2)
- ANKRD17 (ankyrin repeat domain 17)
- TM4SF1 (transmembrane 4 L six family member 1)
- SMC1A (structural maintenance of chromosomes 1A)
- AOX1 (aldehyde oxidase 1)
- COL8A2 (collagen type VIII alpha 2 chain)
- GYS1 (glycogen synthase 1)
- MAU2 (MAU2 sister chromatid cohesion factor)
- CARMIL1 (capping protein regulator and myosin 1 linker 1)
- ARHGAP22 (Rho GTPase activating protein 22)
- CDC25B (cell division cycle 25B)
- INTS3 (integrator complex subunit 3)
- CASP5 (caspase 5)
- PXMP2 (peroxisomal membrane protein 2)
- ALG12 (ALG12 alpha-1,6-mannosyltransferase)
- INPP5D (inositol polyphosphate-5-phosphatase D)
- ZNF79 (zinc finger protein 79)
- CROCC (ciliary rootlet coiled-coil, rootletin)
- CRCP (CGRP receptor component)
- PPARG (peroxisome proliferator activated receptor gamma)
- ABCA5 (ATP binding cassette subfamily A member 5)
- ZWILCH (zwilch kinetochore protein)
- SGF29 (SAGA complex associated factor 29)
- ZRSR2 (zinc finger CCCH-type, RNA binding motif and serine/arginine rich 2)
- EPOR (erythropoietin receptor)
- PROS1 (protein S)
- ZYX (zyxin)
- PTGDR (prostaglandin D2 receptor)
- HNRNPA3 (heterogeneous nuclear ribonucleoprotein A3)
- CYP2W1 (cytochrome P450 family 2 subfamily W member 1)
- CELF3 (CUGBP Elav-like family member 3)
- CCDC144A (coiled-coil domain containing 144A)
- BHLHE40 (basic helix-loop-helix family member e40)
- COL4A6 (collagen type IV alpha 6 chain)
- CEP76 (centrosomal protein 76)
- ASRGL1 (asparaginase and isoaspartyl peptidase 1)
- DNMT3L (DNA methyltransferase 3 like)
- ESR1 (estrogen receptor 1)
- ITGB6 (integrin subunit beta 6)
- ZNF783 (zinc finger protein 783)
- SMNDC1 (survival motor neuron domain containing 1)
- FAM13B (family with sequence similarity 13 member B)
- CPED1 (cadherin like and PC-esterase domain containing 1)
- PACSIN3 (protein kinase C and casein kinase substrate in neurons 3)
- CTRB2 (chymotrypsinogen B2)
- EPN2 (epsin 2)
- CAV2 (caveolin 2)
- HSD17B11 (hydroxysteroid 17-beta dehydrogenase 11)
- CARHSP1 (calcium regulated heat stable protein 1)
- DICER1 (dicer 1, ribonuclease III)
- CCR9 (C-C motif chemokine receptor 9)
- CBLL1 (Cbl proto-oncogene like 1)
- CD40 (CD40 molecule)
- C2CD5 (C2 calcium dependent domain containing 5)
- GTSE1 (G2 and S-phase expressed 1)
- IRS4 (insulin receptor substrate 4)
- STXBP2 (syntaxin binding protein 2)
- MAIP1 (matrix AAA peptidase interacting protein 1)
- HDAC1 (histone deacetylase 1)
- COX16 (cytochrome c oxidase assembly factor COX16)
- ADH5 (alcohol dehydrogenase 5 (class III), chi polypeptide)
- GZMA (granzyme A)
- ARHGAP19 (Rho GTPase activating protein 19)
- LDLRAP1 (low density lipoprotein receptor adaptor protein 1)
- CPD (carboxypeptidase D)
- IMPDH1 (inosine monophosphate dehydrogenase 1)
- GUCY1B1 (guanylate cyclase 1 soluble subunit beta 1)
- ZXDC (ZXD family zinc finger C)
- ARID5A (AT-rich interaction domain 5A)
- DYNC2LI1 (dynein cytoplasmic 2 light intermediate chain 1)
- ZNHIT2 (zinc finger HIT-type containing 2)
- STK10 (serine/threonine kinase 10)
- JUN (Jun proto-oncogene, AP-1 transcription factor subunit)
- UBQLN2 (ubiquilin 2)
- ADAMTS7 (ADAM metallopeptidase with thrombospondin type 1 motif 7)
- ARID5B (AT-rich interaction domain 5B)
- RNF34 (ring finger protein 34)
- CRIM1 (cysteine rich transmembrane BMP regulator 1)
- TCF12 (transcription factor 12)
- FBXL12 (F-box and leucine rich repeat protein 12)
- SLC27A3 (solute carrier family 27 member 3)
- PPP2R5D (protein phosphatase 2 regulatory subunit B'delta)
- TACR1 (tachykinin receptor 1)
- PRPF18 (pre-mRNA processing factor 18)
- DUSP22 (dual specificity phosphatase 22)
- DPT (dermatopontin)
- IL17RC (interleukin 17 receptor C)
- DDX31 (DEAD-box helicase 31)
- CCL25 (C-C motif chemokine ligand 25)
- ZNHIT6 (zinc finger HIT-type containing 6)
- LMO4 (LIM domain only 4)
- DNAJC6 (DnaJ heat shock protein family (Hsp40) member C6)
- FUBP1 (far upstream element binding protein 1)
- USP14 (ubiquitin specific peptidase 14)
- ZSCAN12 (zinc finger and SCAN domain containing 12)
- DCAF10 (DDB1 and CUL4 associated factor 10)

Down-regulated or lower (109):
ALDH6A1, BCL6, CES3, CNTLN, AMD1, DBN1, FXYD3, CENPA, COPB2, DEGS1, BMP15, ADAM5, CADM4, LAGE3, DDX27, ADSS2, RNMT, TIMM17B, GAS7, CACNG1, SRC, H2AC4, DDX5, NRG1, CD86,
DUSP3, GRK3, MAPK9, FLJ11292, APP, GPX7, H2AC6, JMJD6, CD47, TEDC2, GUCY1A2, G6PC2, DTNB, CLSTN1, ZC2HC1C, MYL9, ARMC9, DAXX, GNB3, ARL1, RAB11B, FLAD1, CR2, DCAKD, CASP10,
COX5B, DR1, H2BC12, MOG, CD164, HLA-DMA, DNAJC1, C8A, PHGDH, ASB8, ADGRE3, ACTB, ALOX12B, ALAD, CPNE3, APOA1, SATB1, CDHR5, KIFBP, TGFBR2, CRYBB1, AMH, ATP8B4, FOLH1, ATP2B4,
OXCT1, CYP2D6, ATP6V1D, CTNNA1, STAT5B, ARMC8, TRAM2, AMBRA1, CYP2C9, BABAM2, DYNC1H1, ACTA1, IKBKE, LSR, CYP51A1, ATP2A3, CCT5, PLEKHH3, CACNG2, PTPRC, CNOT4, MAP4K4, SACK1E, BCAT1, CDC16,
EED, PEX11A, ADAM3A, P2RY13, ADCY1, BACH1, FUT2, PKIG, PAFAH1B3
